Organism: Homo sapiens
Source: Harmonizome dataset Tahoe Therapeutics Tahoe 100M Perturbation Atlas
Set type: drug perturbation
Association: gene-drug perturbation associations by differential expression of gene following drug perturbation
Measurement: gene expression by RNA-seq

Increased expression (100):
- PM20D1 (peptidase M20 domain containing 1)
- PDE4D (phosphodiesterase 4D)
- ROBO2 (roundabout guidance receptor 2)
- WWOX (WW domain containing oxidoreductase)
- TXNRD1 (thioredoxin reductase 1)
- GRAMD1B (GRAM domain containing 1B)
- ASPH (aspartate beta-hydroxylase)
- KYNU (kynureninase)
- ITGB1 (integrin subunit beta 1)
- SEMA3C (semaphorin 3C)
- HIVEP2 (HIVEP zinc finger 2)
- PDE10A (phosphodiesterase 10A)
- PDLIM5 (PDZ and LIM domain 5)
- BIRC3 (baculoviral IAP repeat containing 3)
- ERRFI1 (ERBB receptor feedback inhibitor 1)
- CYP24A1 (cytochrome P450 family 24 subfamily A member 1)
- GLIS3 (GLIS family zinc finger 3)
- FAM107B (family with sequence similarity 107 member B)
- HNRNPA2B1 (heterogeneous nuclear ribonucleoprotein A2/B1)
- FHIT (fragile histidine triad diadenosine triphosphatase)
- HSP90AB1 (heat shock protein 90 alpha family class B member 1)
- SYNE2 (spectrin repeat containing nuclear envelope protein 2)
- VPS13B (vacuolar protein sorting 13 homolog B)
- VMP1 (vacuole membrane protein 1)
- RAD51B (RAD51 paralog B)
- MYOF (myoferlin)
- GLS2 (glutaminase 2)
- MKLN1 (muskelin 1)
- FNDC3B (fibronectin type III domain containing 3B)
- SPIDR (scaffold protein involved in DNA repair)
- SPAG9 (sperm associated antigen 9)
- BMP6 (bone morphogenetic protein 6)
- EDIL3 (EGF like and discoidin domains 3)
- RTN4 (reticulon 4)
- SMAD2 (SMAD family member 2)
- ELL2 (elongation factor for RNA polymerase II 2)
- PITPNC1 (phosphatidylinositol transfer protein cytoplasmic 1)
- HSPA8 (heat shock protein family A (Hsp70) member 8)
- DSCAM (DS cell adhesion molecule)
- IMMP2L (inner mitochondrial membrane peptidase subunit 2)
- GBE1 (1,4-alpha-glucan branching enzyme 1)
- ATF6 (activating transcription factor 6)
- AHR (aryl hydrocarbon receptor)
- TFPI2 (tissue factor pathway inhibitor 2)
- TBC1D8 (TBC1 domain family member 8)
- SLC38A2 (solute carrier family 38 member 2)
- DST (dystonin)
- TPM3 (tropomyosin 3)
- FTH1 (ferritin heavy chain 1)
- UTRN (utrophin)
- EFNA5 (ephrin A5)
- EEF1A1 (eukaryotic translation elongation factor 1 alpha 1)
- TBC1D5 (TBC1 domain family member 5)
- WDR43 (WD repeat domain 43)
- ZSWIM6 (zinc finger SWIM-type containing 6)
- ARIH1 (ariadne RBR E3 ubiquitin protein ligase 1)
- LPP (LIM domain containing preferred translocation partner in lipoma)
- ATXN1 (ataxin 1)
- PSMD14 (proteasome 26S subunit, non-ATPase 14)
- CLTC (clathrin heavy chain)
- EXOC6B (exocyst complex component 6B)
- CENPF (centromere protein F)
- PRKD1 (protein kinase D1)
- PARD3B (par-3 family cell polarity regulator beta)
- TTC28 (tetratricopeptide repeat domain 28)
- IGF1R (insulin like growth factor 1 receptor)
- ARID1B (AT-rich interaction domain 1B)
- YAP1 (Yes1 associated transcriptional regulator)
- NPM1 (nucleophosmin 1)
- HNRNPC (heterogeneous nuclear ribonucleoprotein C)
- EXOC4 (exocyst complex component 4)
- GPHN (gephyrin)
- PRKDC (protein kinase, DNA-activated, catalytic subunit)
- MYH9 (myosin heavy chain 9)
- DOCK5 (dedicator of cytokinesis 5)
- NAMPT (nicotinamide phosphoribosyltransferase)
- LGALS12 (galectin 12)
- INTS6 (integrator complex subunit 6)
- MACF1 (microtubule actin crosslinking factor 1)
- NRG1 (neuregulin 1)
- CSGALNACT1 (chondroitin sulfate N-acetylgalactosaminyltransferase 1)
- PTPRM (protein tyrosine phosphatase receptor type M)
- ITGA2 (integrin subunit alpha 2)
- PPP3CA (protein phosphatase 3 catalytic subunit alpha)
- SPTBN1 (spectrin beta, non-erythrocytic 1)
- ABL2 (ABL proto-oncogene 2, non-receptor tyrosine kinase)
- OLA1 (Obg like ATPase 1)
- GMDS (GDP-mannose 4,6-dehydratase)
- TOP2A (DNA topoisomerase II alpha)
- PRKN (parkin RBR E3 ubiquitin protein ligase)
- FAF1 (Fas associated factor 1)
- TRA2A (transformer 2 alpha homolog)
- NIPBL (NIPBL cohesin loading factor)
- SOD2 (superoxide dismutase 2)
- PHLDB2 (pleckstrin homology like domain family B member 2)
- MTHFD2L (methylenetetrahydrofolate dehydrogenase (NADP+ dependent) 2 like)
- WDPCP (WD repeat containing planar cell polarity effector)
- ARHGAP26 (Rho GTPase activating protein 26)
- PRELID2 (PRELI domain containing 2)
- CXCL8 (C-X-C motif chemokine ligand 8)

Decreased expression (100):
- GAPDH (glyceraldehyde-3-phosphate dehydrogenase)
- ERO1A (endoplasmic reticulum oxidoreductase 1 alpha)
- TMSB10 (thymosin beta 10)
- VIM (vimentin)
- MT2A (metallothionein 2A)
- IGFBP3 (insulin like growth factor binding protein 3)
- RPL23 (ribosomal protein L23)
- PYGL (glycogen phosphorylase L)
- ACTG1 (actin gamma 1)
- POTEF (POTE ankyrin domain family member F)
- FLNB (filamin B)
- IGF2 (insulin like growth factor 2)
- S100A6 (S100 calcium binding protein A6)
- HLA-B (major histocompatibility complex, class I, B)
- RPLP1 (ribosomal protein lateral stalk subunit P1)
- RPS21 (ribosomal protein S21)
- RPS8 (ribosomal protein S8)
- NDRG1 (N-myc downstream regulated 1)
- PTMA (prothymosin alpha)
- TPT1 (tumor protein, translationally-controlled 1)
- RPL19 (ribosomal protein L19)
- SERPINE2 (serpin family E member 2)
- IGFBP4 (insulin like growth factor binding protein 4)
- EIF1 (eukaryotic translation initiation factor 1)
- P4HB (prolyl 4-hydroxylase subunit beta)
- TPI1 (triosephosphate isomerase 1)
- EGFR (epidermal growth factor receptor)
- RPL37A (ribosomal protein L37a)
- CAVIN1 (caveolae associated protein 1)
- RPS12 (ribosomal protein S12)
- RPS29 (ribosomal protein S29)
- STC1 (stanniocalcin 1)
- HLA-A (major histocompatibility complex, class I, A)
- GPRC5A (G protein-coupled receptor class C group 5 member A)
- RPS6 (ribosomal protein S6)
- ARHGEF28 (Rho guanine nucleotide exchange factor 28)
- RPL31 (ribosomal protein L31)
- RPL35A (ribosomal protein L35a)
- CMIP (c-Maf inducing protein)
- HSPA5 (heat shock protein family A (Hsp70) member 5)
- RPS19 (ribosomal protein S19)
- PKM (pyruvate kinase M1/2)
- RPL37 (ribosomal protein L37)
- S100A11 (S100 calcium binding protein A11)
- ZFHX3 (zinc finger homeobox 3)
- CTBP2 (C-terminal binding protein 2)
- RPL36 (ribosomal protein L36)
- RPL36A (ribosomal protein L36a)
- GNAS (GNAS complex locus)
- PRR16 (proline rich 16)
- RPL36AL (ribosomal protein L36a like)
- RPL34 (ribosomal protein L34)
- RPS27A (ribosomal protein S27a)
- S100A10 (S100 calcium binding protein A10)
- PSMA7 (proteasome 20S subunit alpha 7)
- ANKRD11 (ankyrin repeat domain 11)
- LGALS1 (galectin 1)
- TPM4 (tropomyosin 4)
- S100A9 (S100 calcium binding protein A9)
- RPL9 (ribosomal protein L9)
- NAP1L1 (nucleosome assembly protein 1 like 1)
- RPS24 (ribosomal protein S24)
- KIFC3 (kinesin family member C3)
- COX4I1 (cytochrome c oxidase subunit 4I1)
- SMURF2 (SMAD specific E3 ubiquitin protein ligase 2)
- RPS13 (ribosomal protein S13)
- SOX4 (SRY-box transcription factor 4)
- KDM3A (lysine demethylase 3A)
- ACTN1 (actinin alpha 1)
- RPS27 (ribosomal protein S27)
- RPS3 (ribosomal protein S3)
- RPS17 (ribosomal protein S17)
- SAMD4A (sterile alpha motif domain containing 4A)
- AHNAK (AHNAK nucleoprotein)
- ASTN2 (astrotactin 2)
- TERF2IP (TERF2 interacting protein)
- BASP1 (brain abundant membrane attached signal protein 1)
- SERF2 (small EDRK-rich factor 2)
- MYL12A (myosin light chain 12A)
- ZMYND8 (zinc finger MYND-type containing 8)
- RPS23 (ribosomal protein S23)
- COTL1 (coactosin like F-actin binding protein 1)
- RPL28 (ribosomal protein L28)
- HLA-E (major histocompatibility complex, class I, E)
- RPL26 (ribosomal protein L26)
- FKBP10 (FKBP prolyl isomerase 10)
- CAP1 (cyclase associated actin cytoskeleton regulatory protein 1)
- RPS25 (ribosomal protein S25)
- RAP1GAP2 (RAP1 GTPase activating protein 2)
- THBS1 (thrombospondin 1)
- CALM1 (calmodulin 1)
- RPS14 (ribosomal protein S14)
- PIP5K1A (phosphatidylinositol-4-phosphate 5-kinase type 1 alpha)
- HMGA1 (high mobility group AT-hook 1)
- ARPC2 (actin related protein 2/3 complex subunit 2)
- SHANK2 (SH3 and multiple ankyrin repeat domains 2)
- COXFA4L3 (cytochrome c oxidase associated subunit FA4L3)
- MAP3K2 (mitogen-activated protein kinase kinase kinase 2)
- UQCRB (ubiquinol-cytochrome c reductase binding protein)
- SEMA4B (semaphorin 4B)

Set: Mitoxantrone (dihydrochloride)_NCI-H2030
Mitoxantrone (dihydrochloride) perturbation in NCI-H2030 cell line (Tahoe Therapeutics)
